# hsf1 00000000 tcell lof mouse gpl1261 gse41005

Organism: Mus musculus
Source: Enrichr library TF-LOF Expression from GEO
Set type: genes differentially expressed after knockdown, knockout, mutation or overexpression of the named gene
Resource: http://www.ncbi.nlm.nih.gov/geo/

Up-regulated or higher (406):
1600014C10Rik, 2010004M13Rik, 2010109A12Rik, 4930518I15Rik, 4932416J16Rik, 4933425M03Rik, 5430405H02Rik, 5730471H19Rik, 5830435N06Rik, 6430500D05Rik, 6720475M21Rik, 9030218A15Rik, 9330121K16Rik, A730035I17Rik, Acad9, Acd, Acer1, Actl9, Actn1, Add3, Adh1, Afg3l1, Ahi1, Akap13, Akr1c12,
Aldh6a1, Ammecr1l, Anapc11, Antxr2, Apol7e, Appbp2os, Aqp3, Arhgap12, Arhgap39, Arhgef18, Arl16, Arrdc4, Atat1, Atp11b, Atp2a3, Atp6v1c1, Atp6v1d, Atp9b, AU022238, Bex3, Bin1, Birc2, Bloc1s6, Bmpr1b, Bnip3l,
C78339, C79946, Cabp2, Capn7, Card11, Card6, Carns1, Casp2, Casq2, Cast, Cbx2, Ccdc90b, Ccndbp1, Ccni, Cd4, Cd47, Cd83, Cd96, Cdc42bpa, Cdc42se2, Cdh17, Cdk16, Cdk19, Cenpc1, Ces5a,
Cflar, Chsy3, Cilp2, Clic4, Clk1, Cmah, Cmklr1, Cnot4, Cnot6, Col20a1, Col2a1, Cpm, Cpt2, Crebrf, Crtc3, Csnk2a2, Ctps2, Ctse, D12Ertd247e, D15Ertd55e, D3Ertd34e, D930001B02, Dars2, Dcaf8, Ddx42,
Dgat1, Dgka, Dgkh, Dgkq, Dguok, Dhcr24, Dido1, Dnajc10, Dnajc14, Dop1b, Dpep3, Dpf2, Dtx4, Dync2li1, Dynlt2b, E430016F16Rik, Elf2, Emc2, Enah, Eny2, Epc1, Erbin, Erc1, Ern1, Esyt2,
Ext2, Faah, Fam168a, Fam171a2, Fbxl20, Fhip1b, Foxo1, Frat1, Fuom, Gabarapl1, Galnt11, Gch1, Gimap6, Gimap8, Gm10461, Gm15050, GM20034, Gm20559, Gm2136, Gm32819, Gm8221, Gm8369, Gmppa, Gnai2, Gng8,
Gpx4, Grcc10, Gse1, Gstm1, H2bc24, Haghl, Hbp1, Heatr5b, Heca, Helb, Hnrnpa1, Hnrnpul2, Hsd11b1, Hsdl1, Ifnar1, Ifngr1, Ift80, Ighm, Igkv12-46, Ikbkb, Il16, Inpp1, Iqgap1, Irf2, Itga1,
Itm2b, Itm2c, Jak1, Kat2b, Kcnq1ot1, Kctd16, Kdm1a, Kdm7a, Kif14, Kif1c, Kif3b, Klc1, Klf3, Klhl10, Klhl24, Krtap4-1, Lage3, Lamb1, Lats2, Lbh, Lifr, Lima1, Limk2, Lipa, LOC100861749,
Lpar6, Lrp10, Ly6c1, Ly6d, Man1a2, Map3k11, Map4k4, Mapk14, Mau2, Mdc1, Med13, Med22, Medag, Megf11, Mgst3, Mical1, Miip, Mindy2, Mipep, Mknk1, Mnt, Mphosph9, Mprip, Mrnip, Ms4a4b,
Mtmr3, Mtss1, Myo1f, Mzt2, N4bp2l1, Nbas, Ncald, Ndfip2, Nedd9, Nipal1, Npepps, Cnp, Nt5dc1, Nudt7, Or1e36-ps1, Ostm1, P2rx4, Pabpn1, Paip2, Pakap, Parp11, Parp8, Parp9, Pate5, Pbxip1,
Pcmtd2, Phf13, Phf3, Phox2b, Phyhd1, Pigu, Pik3ip1, Plec, Plgrkt, Pmpca, Pnp2, Poldip3, Polg, Ppp1r16a, Ppp1r3e, Ppp6r3, Prag1, Prkacb, Pkd1, Prrx1, Psma3, Psmb8, Psme4, Ptafr, Ptges,
Ptprg, Pttg1, Rab21, Ralgps2, Rap2c, Rapgef6, Rasa1, Rasa3, Rasgrp2, Rb1, Rbm15b, Rbm3, Rd3, Rere, Resf1, Ret, Retreg3, Rfc3, Rflnb, Rgs12, Rgs3, Rida, Ripor2, Rmnd5a, Rnf167,
Rnpc3, Rpl22, Rpl41, Rplp0, Rtp4, S1pr3, Sash3, Sbno2, Scai, Scarb2, Scarna13, Scd2, Scml4, Sdcbp, Sec16b, Selenop, Selp, Sla, Septin6, Sertad2, Sfmbt2, Sgce, Sh3glb1, Sidt2, Slbp,
Slc12a4, Slc25a1, Slc26a11, Slc44a2, Slc49a4, Slc4a11, Slc5a2, Slc9a8, Smcr8, Snca, Snw1, Snx13, Spidr, Spns1, Spo11, Sptbn1, Sptbn2, Srgap1, Srrm4, St8sia6, Stat2, Stk4, Stx5a, Supt20, Syne1,
Taf4, Tbata, Tbc1d1, Tbc1d9b, Tbl1x, Tbx6, Tecpr1, Tecr, Tg, Tgfbr3, Timm17b, Tmco5b, Tmem134, Tmem60, Tmem9b, Tnrc6a, Tra2a, Traf1, Trim25, Trim30a, Trim33, Trim34a, Trip12, Tro, Ttc39d,
Tut4, Ube2i, Ube2v2, Ubr7, Uchl4, Unc13c, Usp11, Usp6nl, Vcan, Vmn1r48, Vmn2r88, Vwa8, Wars1, Wdr37, Wrap73, Ywhaz, Yy1, Zbed6, Zbtb37, Zfp1006, Zfp207, Zfp26, Zfp382, Zfp712, Zfp740,
Zfp882, Zfp953, Zmym5, Zmynd8, Zng1, Znrf2

Down-regulated or lower (364):
Mocs3 4930520O04Rik Mief1 Mrpl45 Il6st Vps29 Camkk2 Vkorc1l1 Prkci Prl4a1 Naa10 Mydgf Cops8 Memo1 Bdkrb2 Neurl1a Adam11 Slc25a37 Gtpbp4 Mcm2 Pcdh7 Adarb1 Smc1a Fastkd2 Scaf8
Cog8 Mon1b Snx3 Hnrnpab Sbno1 Topors Fuca1 Gadd45gip1 Mapk10 Slfn1 Slc8a1 F10 Ddost Naaladl2 Tmem176b 2810028B13Rik 4933402J07Rik Rgs16 Ppil1 Ndufab1 Aqp6 Tbp Ube2d3 Caly Il4
Cacna1b Sost Hspa9 Pappa Slc4a1 Hsf1 Foxf2 4933406K04Rik Iqcf1 Arid2 Zic2 Nup133 Crnde Pgk1 D14Ertd611e AU022052 Hspa12a Klra16 Csn1s2a Ldb2 Olr1 Snx5 Mettl3 Oprk1 Mbp
1500009L16Rik Tmem41a Rif1 Afap1 4930519E07Rik 2810416A17Rik Mlc1 Cars1 Ergic1 Tfdp1 Obox2 Syne1 Lrrc75aos2 1700012B07Rik Rrp1b Wdr36 Adgrl3 Col24a1 Ptges3l Klhl21 Tprkb Aldh18a1 Plekhf1 Rgs5 Cetn4
Fut4 Ddx27 4931431B13Rik Abhd17c Casp6 Dhps Larp4 Mid1 D12Ertd123e Il17rd Stom Cd209e Pcsk2 Trmt10a 1700058M13Rik Comtd1 Hdgf Prpf38b 4930428O21Rik Auts2 Dnaja4 Col3a1 Tmem238 9530053P14Rik Trip12
Pcdhb14 Tmigd1 Gpr68 Noc4l Elp1 Nrarp Luc7l Afg2a Tfrc 6330522J23Rik Taf4b Rnf20 2810001A02Rik Mtdh Fabp5 Mmp2 C920021L13Rik Haus6 Hook3 Pitx1 Hspa1a Srp14 Prkcz Rexo2 Neurod4
Mrps7 Usp24 Nup107 Cdca7 Kctd4 5730408A14Rik Sorcs1 A930017M01Rik Nrxn1 Fndc1 LOC552911 Itga9 Polr2k Myo10 Nras Cdh2 Coil 4930444K16Rik Ceacam1 Atpsckmt Olfml2b Rnaseh2c Nfat5 9430091E24Rik Hspa8
1700037N05Rik Tfip11 Commd5 Rnf150 Luzp1 Hnrnpf Mbd2 Tgfbr1 Gpr37l1 Vwa5b2 Arhgef40 Zfp994 Meig1 AU014876 Cplane1 1700027F06Rik Ifrd2 Tmem8b Ermn Foxp2 Kcne3 St7l Eif4b Oxct1 Ccdc86
Ssrp1 Ldb3 Bhlhe22 Htra1 H2aj Dusp6 Tpbpa Brix1 1700120E14Rik Ndufaf6 Bola2 Fgf3 Mat2a Srsf10 2810403G07Rik Prrt3 Snrpd2 Entpd1 Sike1 Zfp113 Dnajb1 Zim2 Pdzrn4 Clns1a Nol8
Camsap2 4930465K10Rik Itga3 Krr1 Rrs1 Frem2 Gpam Nsa2 Suz12 Ado 5430427N15Rik 4933412O06Rik Klk1b26 Med19 Hsd17b14 Mcm5 Hsph1 Ahsa1 Hspa1b Timm10 Fcna Shmt1 A930041D05Rik Ezh2 Slc45a2
Romo1 Cfap69 4930554C24Rik Acot7 Serpinb12 4933424M12Rik Lrwd1 Ina Rsph3a Errfi1 Rnmt Smoc1 Cep135 Zfp942 2700046A07Rik Rdh14 Cym Nop16 9430011C21Rik Isy1 Zfp407 Cd226 Gtf2h4 Il1a Gckr
Usp33 Zcrb1 A830039H05Rik Syncrip Ly6g6d Naa16 Cdk13 Hsp90ab1 Kat2a Pdxp Agbl3 Ftsj3 Ubxn4 Rab11fip2 Nol9 Ero1a Aprt Abi3bp Ano4 Rorb Cavin2 Noct 2200002J24Rik Rhof Acvr2b
3300002A11Rik Rcc2 Siglec1 Psmd12 Pmm2 Rnf182 Hacd1 Krt5 Atp8b4 Adamts3 Vax1 Nudt5 Serf1 Ccl3 4930453J04Rik Adipor1 Pax6 Scn8a Top3b Cenpv A230107O07Rik Npy1r Phactr4 Golim4 4930480K15Rik
Tmed5 Hspb1 Gipc3 D5Ertd521e Mrc1 Zfp91 Slc25a29 Dnaja1 Shank2 Gm2629 Gxylt2 Cct4 Ighmbp2 Xpot Sdf2l1 Ap1g1 Hbegf 1700102J08Rik Sapcd2 Pja1 Zfp316 Mmp13 4921508M14Rik Twf1 Dynll2
4921515E04Rik Fkbp5 Nup58 Bag3 Ugt2b5 Chordc1 Apmap Timm50 Phkg1 Timm8b Fgf13 Il13 Rnf217 GM3601

Study: GSE41005
